CRCGN017_MCF10A.TP53.M_24H:L23
Homo sapiens, Harmonizome dataset Carcinogenome Chemical Perturbation Carcinogenicity Signatures

sulforaphane 32.62 um perturbation at 24 h in MCF10A.TP53.M (Carcinogenome)

Set type: small molecule perturbation
Association: gene-small molecule perturbation associations by differential expression of gene following small molecule perturbation
Measurement: gene expression by L1000 assay

Increased expression (33):
TBX2, TXNRD1, TOMM34, RAB11FIP2, SQSTM1, SKIC2, UGDH, ABL1, VGLL4, PDGFRB, HMOX1, ACAA1, PRKCH, SPRY1, GPC1, CCNA1, DDX10, ABCC2, GCLM, CYP4F11, OSGIN1, CADM1, BYSL, APOE, CNPY3,
PLSCR3, FRS2, CDK5RAP2, EMX2, WASHC5, GCLC, NQO1, NFATC3

Decreased expression (22):
- NLRP4 (NLR family pyrin domain containing 4)
- DDB2 (damage specific DNA binding protein 2)
- BASP1 (brain abundant membrane attached signal protein 1)
- SNCA (synuclein alpha)
- CDK7 (cyclin dependent kinase 7)
- INPP1 (inositol polyphosphate-1-phosphatase)
- GPM6A (glycoprotein M6A)
- GRN (granulin precursor)
- RNF167 (ring finger protein 167)
- ZMYM2 (zinc finger MYM-type containing 2)
- SHOC2 (SHOC2 leucine rich repeat scaffold protein)
- KRT14 (keratin 14)
- ST6GALNAC2 (ST6 N-acetylgalactosaminide alpha-2,6-sialyltransferase 2)
- PSME1 (proteasome activator subunit 1)
- KHDRBS3 (KH RNA binding domain containing, signal transduction associated 3)
- PRKAR2B (protein kinase cAMP-dependent type II regulatory subunit beta)
- CRYZ (crystallin zeta)
- SNX6 (sorting nexin 6)
- PAFAH1B3 (platelet activating factor acetylhydrolase 1b catalytic subunit 3)
- PSPC1 (paraspeckle component 1)
- MMRN1 (multimerin 1)
- EZH2 (enhancer of zeste 2 polycomb repressive complex 2 subunit)
